CPC010 HT29 6H-mw-ras12-10.0
Homo sapiens, Enrichr library LINCS L1000 Chem Pert

Set type: genes differentially expressed after treatment with a drug or compound
Resource: https://clue.io/

Up-regulated or higher (173):
DICER1, MAIP1, NOTCH1, NREP, SMC1A, SYNGR3, APOE, CRKL, JUN, C11ORF48, CHMP1B, VAV3, INTS3, EN1, COL11A2, AKAP9, ATP6V1C1, ATG4B, ERGIC3, MPC2, BOP1, VWA7, BSPRY, ARID4B, DLEC1,
FAM168B, APBA1, UBQLN2, GABRB3, XPNPEP2, COPZ2, FDFT1, GTPBP1, GABRA3, ARHGEF15, ADRA2A, CCDC59, AK2, DDX28, ASCC1, LGALS4, OR10H2, CEP76, CHAF1B, LAMB4, REG1CP, RITA1, ATP6V0E1, DSG2, CCHCR1,
GLP2R, EPOR, CCL25, MELK, BAP1, ADAM17, CST8, ATP2C1, GULP1, ANKRD12, ESR1, KLHL21, TLCD3A, PKLR, COL1A1, GPR107, B9D2, PHGDH, AGO2, MPIG6B, AMZ2, CNGB3, IGHM, ARL2BP, PTK2B,
ALDOB, CTBP1, MNAT1, CDC45, CD44, CALM3, POLD4, DERA, SYK, DUSP5, ARHGAP35, ASRGL1, CENPC, PMM2, HEBP1, EML3, DCLK1, HIGD2A, CDC40, BATF, DDX18, PTPN22, CEACAM7, CNTN1, ASIC2,
ARHGEF3, KBTBD2, ZNF586, CD81, JPT2, RTCB, HNRNPAB, BCR, RBM15B, EP300, EDEM3, HOMER2, CCDC106, CDADC1, FN1, HIGD1B, CCR9, EDA, ADH5, HEMK1, ARF6, FNBP1, E2F2, CYLD, ELAVL1,
C11orf71, HLA-C, HSPH1, LOXL3, HNF4G, AKR1B1, ACTG1, AP1M2, CLDN7, HLTF, DNMT3L, RAC2, C5, PKP3, CACNA1B, HSP90B1, DGCR11, CASP1, CRBN, UBE2C, PRCP, ITGB6, CREB3L1, COQ8A, MYO1F,
POU5F1P4, HLF, CFH, CNPY2, CACNG5, OLFML2B, CAPZA2, SH3BP5, FOXC2, ERLIN1, AASS, ITGB5, DNAI2, AKAP8L, ATG9A, ABO, ATP11A, EPB41L3, LYRM1, CDHR1, LAP3, HDC, EZH1

Down-regulated or lower (44):
AJAP1, ALDH9A1, ALDOA, ARL6IP4, ASS1, BABAM2, BCAR3, BCAT1, CA4, CCKBR, CCN2, CCZ1, CLEC1B, COPB2, CRYBB1, CYP11A1, DAXX, DDX17, DEGS1, EGFR, GFPT1, GNL3L, HAND2, HDAC6, HROB,
HTR3A, IRF5, JMJD6, LPGAT1, MTCL1, NYX, OXCT1, PAGR1, PLCB3, PLEKHH3, PRMT8, PSMD10, RPN1, SMNDC1, SPAG7, STAT5B, TGM1, TGM2, YRDC
